BRD-K84709232_Caffeic acid phenethyl ester_HA1E_24.0_h_10.0_um
Homo sapiens, Harmonizome dataset LINCS L1000 CMAP Signatures of Differentially Expressed Genes for Small Molecules

Set type: small molecule perturbation
Association: gene-small molecule associations by differential expression of gene following small molecule perturbation
Measurement: gene expression by L1000 assay

Increased expression (121):
- PTPRO (protein tyrosine phosphatase receptor type O)
- SLC7A11 (solute carrier family 7 member 11)
- EIF2AK3 (eukaryotic translation initiation factor 2 alpha kinase 3)
- PLCXD1 (phosphatidylinositol specific phospholipase C X domain containing 1)
- MMP9 (matrix metallopeptidase 9)
- PLIN2 (perilipin 2)
- NUCB2 (nucleobindin 2)
- GLRX (glutaredoxin)
- DNAJC12 (DnaJ heat shock protein family (Hsp40) member C12)
- RPRD2 (regulation of nuclear pre-mRNA domain containing 2)
- ADM (adrenomedullin)
- TPD52L1 (TPD52 like 1)
- SLC6A8 (solute carrier family 6 member 8)
- RABAC1 (Rab acceptor 1)
- HIRA (histone cell cycle regulator)
- PMM2 (phosphomannomutase 2)
- PCDH9 (protocadherin 9)
- WFDC1 (WAP four-disulfide core domain 1)
- DDIT4 (DNA damage inducible transcript 4)
- DNAJB9 (DnaJ heat shock protein family (Hsp40) member B9)
- LMO3 (LIM domain only 3)
- GRN (granulin precursor)
- H2BC8 (H2B clustered histone 8)
- HMOX1 (heme oxygenase 1)
- ACKR3 (atypical chemokine receptor 3)
- ASNS (asparagine synthetase (glutamine-hydrolyzing))
- ELMO1 (engulfment and cell motility 1)
- SLC38A1 (solute carrier family 38 member 1)
- HLA-DQB1 (major histocompatibility complex, class II, DQ beta 1)
- SPP1 (secreted phosphoprotein 1)
- HLA-DQA1 (major histocompatibility complex, class II, DQ alpha 1)
- CNOT4 (CCR4-NOT transcription complex subunit 4)
- HES1 (hes family bHLH transcription factor 1)
- CA1 (carbonic anhydrase 1)
- SSR4 (signal sequence receptor subunit 4)
- FOXO4 (forkhead box O4)
- LAMP2 (lysosome associated membrane protein 2)
- ZNF292 (zinc finger protein 292)
- NDRG2 (NDRG family member 2)
- MAP1LC3B (microtubule associated protein 1 light chain 3 beta)
- TPD52 (tumor protein D52)
- SEC62 (SEC62 preprotein translocation factor)
- FAF2 (Fas associated factor family member 2)
- CANX (calnexin)
- GNLY (granulysin)
- CD14 (CD14 molecule)
- CEBPG (CCAAT enhancer binding protein gamma)
- LOC399491
- HERPUD1 (homocysteine inducible ER protein with ubiquitin like domain 1)
- TENT5C (terminal nucleotidyltransferase 5C)
- S100P (S100 calcium binding protein P)
- GDF15 (growth differentiation factor 15)
- FCGBP (Fc gamma binding protein)
- PRUNE2 (prune homolog 2 with BCH domain)
- ABCG2 (ATP binding cassette subfamily G member 2 (JR blood group))
- ABCB6 (ATP binding cassette subfamily B member 6 (LAN blood group))
- IL13RA2 (interleukin 13 receptor subunit alpha 2)
- COL2A1 (collagen type II alpha 1 chain)
- DDIT3 (DNA damage inducible transcript 3)
- SEL1L3 (SEL1L family member 3)
- DENND1B (DENN domain containing 1B)
- ELANE (elastase, neutrophil expressed)
- KDELR1 (KDEL endoplasmic reticulum protein retention receptor 1)
- PPIB (peptidylprolyl isomerase B)
- ZFP36L2 (ZFP36 like 2 zinc finger CCCH-type)
- PKD1P1 (polycystin 1, transient receptor potential channel interacting pseudogene 1)
- CA2 (carbonic anhydrase 2)
- PDE4DIP (phosphodiesterase 4D interacting protein)
- ANG (angiogenin)
- BCL11A (BCL11 transcription factor A)
- PRTN3 (proteinase 3)
- PROM1 (prominin 1)
- ABCG1 (ATP binding cassette subfamily G member 1)
- TRIB3 (tribbles pseudokinase 3)
- VEGFA (vascular endothelial growth factor A)
- XBP1 (X-box binding protein 1)
- CLPTM1 (CLPTM1 regulator of GABA type A receptor forward trafficking)
- GOLT1B (golgi transport 1B)
- PCSK1 (proprotein convertase subtilisin/kexin type 1)
- GCLC (glutamate-cysteine ligase catalytic subunit)
- ENO2 (enolase 2)
- MXI1 (MAX interactor 1, dimerization protein)
- CEBPB (CCAAT enhancer binding protein beta)
- IGHD (immunoglobulin heavy constant delta)
- SPRED2 (sprouty related EVH1 domain containing 2)
- USP3 (ubiquitin specific peptidase 3)
- MARCHF6 (membrane associated ring-CH-type finger 6)
- IGKV4-1 (immunoglobulin kappa variable 4-1)
- CD55 (CD55 molecule (Cromer blood group))
- N4BP2L1 (NEDD4 binding protein 2 like 1)
- SAT1 (spermidine/spermine N1-acetyltransferase 1)
- GLUL (glutamate-ammonia ligase)
- MTSS1 (MTSS I-BAR domain containing 1)
- C14orf132 (chromosome 14 open reading frame 132)
- CD163 (CD163 molecule)
- PHGDH (phosphoglycerate dehydrogenase)
- SQSTM1 (sequestosome 1)
- CA12 (carbonic anhydrase 12)
- MAP7 (microtubule associated protein 7)
- TENT5A (terminal nucleotidyltransferase 5A)
- CACNA2D2 (calcium voltage-gated channel auxiliary subunit alpha2delta 2)
- PDIA3 (protein disulfide isomerase family A member 3)
- BTG1 (BTG anti-proliferation factor 1)
- PSAP (prosaposin)
- PERP (p53 apoptosis effector related to PMP22)
- PRKACB (protein kinase cAMP-activated catalytic subunit beta)
- ACP2 (acid phosphatase 2, lysosomal)
- CLCA2 (chloride channel accessory 2)
- TSPAN13 (tetraspanin 13)
- GABARAPL1 (GABA type A receptor associated protein like 1)
- HSD17B11 (hydroxysteroid 17-beta dehydrogenase 11)
- GRIA2 (glutamate ionotropic receptor AMPA type subunit 2)
- HILPDA (hypoxia inducible lipid droplet associated)
- FKBP11 (FKBP prolyl isomerase 11)
- ALDOC (aldolase, fructose-bisphosphate C)
- CD24 (CD24 molecule)
- SLC38A2 (solute carrier family 38 member 2)
- BSG (basigin (Ok blood group))
- 1060P11.3
- IGKC (immunoglobulin kappa constant)
- CFD (complement factor D)

Decreased expression (110):
- ACAT2 (acetyl-CoA acetyltransferase 2)
- ACSL1 (acyl-CoA synthetase long chain family member 1)
- ACSL4 (acyl-CoA synthetase long chain family member 4)
- ACTA2 (actin alpha 2, smooth muscle)
- ALB (albumin)
- ALDH1A3 (aldehyde dehydrogenase 1 family member A3)
- ALDH4A1 (aldehyde dehydrogenase 4 family member A1)
- ANPEP (alanyl aminopeptidase, membrane)
- ANXA3 (annexin A3)
- APOBEC3B (apolipoprotein B mRNA editing enzyme catalytic subunit 3B)
- C7 (complement C7)
- CALB1 (calbindin 1)
- CALD1 (caldesmon 1)
- CARD10 (caspase recruitment domain family member 10)
- CCL2 (C-C motif chemokine ligand 2)
- CCNE2 (cyclin E2)
- CD59 (CD59 molecule (CD59 blood group))
- CFLAR (CASP8 and FADD like apoptosis regulator)
- CNDP2 (carnosine dipeptidase 2)
- COL1A2 (collagen type I alpha 2 chain)
- COL6A3 (collagen type VI alpha 3 chain)
- CRISPLD2 (cysteine rich secretory protein LCCL domain containing 2)
- CTSV (cathepsin V)
- DAPK1 (death associated protein kinase 1)
- DDX21 (DExD-box helicase 21)
- DEFB1 (defensin beta 1)
- DHCR24 (24-dehydrocholesterol reductase)
- EFNB2 (ephrin B2)
- EGF (epidermal growth factor)
- EHD1 (EH domain containing 1)
- ELK3 (ETS transcription factor ELK3)
- EMP1 (epithelial membrane protein 1)
- ENPP2 (ectonucleotide pyrophosphatase/phosphodiesterase 2)
- FBN1 (fibrillin 1)
- FDFT1 (farnesyl-diphosphate farnesyltransferase 1)
- FXYD2 (FXYD domain containing ion transport regulator 2)
- GATM (glycine amidinotransferase)
- GBP1 (guanylate binding protein 1)
- GPRC5A (G protein-coupled receptor class C group 5 member A)
- GPX1 (glutathione peroxidase 1)
- HMGCS1 (3-hydroxy-3-methylglutaryl-CoA synthase 1)
- ICAM1 (intercellular adhesion molecule 1)
- IDI1 (isopentenyl-diphosphate delta isomerase 1)
- IGFBP3 (insulin like growth factor binding protein 3)
- IGFBP7 (insulin like growth factor binding protein 7)
- IL6ST (interleukin 6 cytokine family signal transducer)
- INSIG1 (insulin induced gene 1)
- KCNJ16 (potassium inwardly rectifying channel subfamily J member 16)
- KCTD12 (potassium channel tetramerization domain containing 12)
- KLF6 (KLF transcription factor 6)
- KNG1 (kininogen 1)
- KRT7 (keratin 7)
- KRT8 (keratin 8)
- LDLR (low density lipoprotein receptor)
- LMCD1 (LIM and cysteine rich domains 1)
- LMNA (lamin A/C)
- LRRC17 (leucine rich repeat containing 17)
- LSS (lanosterol synthase)
- MAGEA12 (MAGE family member A12)
- MGP (matrix Gla protein)
- MOK (MOK protein kinase)
- MSMO1 (methylsterol monooxygenase 1)
- MUC16 (mucin 16, cell surface associated)
- MVP (major vault protein)
- MYLK (myosin light chain kinase)
- NFKBIA (NFKB inhibitor alpha)
- NPR3 (natriuretic peptide receptor 3)
- PAICS (phosphoribosylaminoimidazole carboxylase and phosphoribosylaminoimidazolesuccinocarboxamide synthase)
- PDGFC (platelet derived growth factor C)
- PDLIM1 (PDZ and LIM domain 1)
- PDZK1 (PDZ domain containing 1)
- PEG10 (paternally expressed 10)
- PLAT (plasminogen activator, tissue type)
- PLAU (plasminogen activator, urokinase)
- POSTN (periostin)
- PRSS23 (serine protease 23)
- PSPH (phosphoserine phosphatase)
- QKI (QKI, KH domain containing RNA binding)
- RAB11FIP1 (RAB11 family interacting protein 1)
- RBM47 (RNA binding motif protein 47)
- RBP1 (retinol binding protein 1)
- RCAN1 (regulator of calcineurin 1)
- RGS4 (regulator of G protein signaling 4)
- RPL37A (ribosomal protein L37a)
- RRP12 (ribosomal RNA processing 12 homolog)
- RSU1 (Ras suppressor protein 1)
- S100A10 (S100 calcium binding protein A10)
- S100A2 (S100 calcium binding protein A2)
- SDC4 (syndecan 4)
- SERPINB2 (serpin family B member 2)
- SERPINE1 (serpin family E member 1)
- SFN (stratifin)
- SFRP1 (secreted frizzled related protein 1)
- SPARC (secreted protein acidic and cysteine rich)
- SQLE (squalene epoxidase)
- STK17A (serine/threonine kinase 17a)
- TACSTD2 (tumor associated calcium signal transducer 2)
- THBS1 (thrombospondin 1)
- THY1 (Thy-1 cell surface antigen)
- TIMM8B (translocase of inner mitochondrial membrane 8 homolog B)
- TJP2 (tight junction protein 2)
- TMPRSS3 (transmembrane serine protease 3)
- TNC (tenascin C)
- TNS1 (tensin 1)
- TRAPPC4 (trafficking protein particle complex subunit 4)
- TSPAN8 (tetraspanin 8)
- VCL (vinculin)
- YWHAB (tyrosine 3-monooxygenase/tryptophan 5-monooxygenase activation protein beta)
- ZCCHC24 (zinc finger CCHC-type containing 24)
- ZNF185 (zinc finger protein 185 with LIM domain)
